Organism: Homo sapiens
Source: Harmonizome dataset LINCS L1000 CMAP Chemical Perturbation Consensus Signatures
Set type: small molecule perturbation
Association: gene-small molecule associations by differential expression of gene following small molecule perturbation
Measurement: gene expression by L1000 assay

Increased expression (219):
CHMP3, FZD7, ERCC6L, ZNF518A, COL2A1, NAP1L2, LRAT, UBE2D3, ERLIN1, ASB9, TRMT5, SAGE1, CA14, ZFP69B, CHFR, KRT13, TAT, GCNT2, HMGN2, DDX6, RBFOX2, ZMYM4, NDFIP1, LCK, FSTL4,
PIK3C2G, TBC1D1, MPHOSPH10, ACKR5, HNRNPM, KLF11, CYP3A43, KRTAP4-7, RPS6KA6, CASC3, CCDC88C, PPP4R3B, PKP1, BPI, ELN, GLYR1, SSUH2, PRMT8, UBR7, TGDS, SOCS5, CD4, TMEM39B, RASA1, ENO3,
NUP50, ABCG5, PPP2R5A, MAPRE1, ZNF638, MORC3, DEFA4, MTARC1, CD83, BCL11B, BBS9, NPTX1, HMGN5, ARSB, ZCCHC8, STAG1, USP21, GLUD1, INTS12, AZGP1P1, SHQ1, ZNF142, STK32B, DHX29, IMPACT,
SALL1, H2BC17, SIRPG, COL6A3, SOCS6, GOLGA4, EN1, ELOA, DCAF8, NRAP, THUMPD1, PMCHL1, WRN, BTAF1, CHST10, CD2, ARCN1, FYB1, UAP1, TCF7L1, DCC, MRPL49, CEBPD, RAB1B, PLVAP,
SLC25A21, LIN7C, CKAP4, KIF4A, MBNL3, CDC73, NELL2, PLK4, ANKRD55, IGHMBP2, BIRC2, GPATCH3, TTI2, EDDM3A, SSH1, DCLRE1A, ZNF442, NAV3, PHACTR2, GTF3C2, CEACAM8, DHX15, KPTN, TRPA1, CRTAM,
KDELR3, KLF15, POLB, ACTC1, PRKAB1, STX2, TRHDE, ICE2, ACTA1, HHIPL2, RAC1, MRPS18C, SPANXD, TENT4A, MAGEL2, FOXN1, TAF5, IL17A, HAUS3, KCMF1, HMG20A, SLC22A3, BUB3, EPHX2, DDI2,
KPNA6, ZBTB14, TAPBP, SNX6, LTB, LARP4, MTRF1L, IL6ST, AQP3, HJURP, PPP4R2, DDX1, CDR2, NUP153, FGFR4, ZNF84, ADAM7, CEP97, H2BC14, SMARCA1, NES, GNAT3, SERPINA4, PHF3, ZBTB6,
RAF1, KRTAP5-9, EDDM3B, TRA2B, CAMP, LMO1, KCNH1, CD3D, KLHDC10, PMF1, SRRM1, NIN, RBM14, ST8SIA5, CENPE, DEK, TOR1AIP1, SRF, KBTBD4, RIPOR2, MANEA, HERC2P3, GLOD4, UBE3B, PUS7L,
NHLRC2, YKT6, PLAA, CD5L, PCDHB3, FOXM1, MTPAP, FBXO7, NMT1, HCRT, DIO1, TRPC4, TATDN2, HMGCR, IRX5, DYRK1A, PAX9, BTG4, ACKR1

Decreased expression (237):
FCHO1, ADAM17, DENND3, SERGEF, CYP11B2, ZNF205, GPR157, KLHL28, ZNF224, MEGF8, NUP210, KLK8, PADI3, CDH22, INPP5D, CELF3, IGSF9B, NPIPB3, CNPY4, HTR1E, ZBTB44, AMIGO2, POM121, CACNB4, DTX4,
ADGRF1, PLLP, CTTN, RASSF7, PARD6A, TNFSF14, SPON1, PROCR, ZNF506, TMEM40, HTR3A, BHLHE41, ENTPD6, KCTD17, IFNAR2, EXD3, ALPK1, SPINT1, ELAVL3, RAPGEF3, BAMBI, DOK5, GFM1, MORN1, BBC3,
PRND, ZNF337, NPR1, SLC6A11, FAM30A, JPT1, PAFAH1B3, LAMP5, TUBBP5, TEX264, MAP1LC3C, KRT8, CES3, ITGB4, PLAAT3, TST, SLC34A2, FBXW12, ABHD11, SHARPIN, BAZ2A, ASRGL1, SOS1, DIP2A, RUFY2,
ABCG4, TASL, EGFR, PGM1, PIGZ, ZNF430, LOXL1, KLF4, LIMK2, SCNN1A, KLK7, FOXP3, CD70, TTPAL, ETV6, RGCC, PRNP, TRPV6, SOX4, MTCL2, PALMD, CAB39L, LAMTOR2, COX5A, BLK,
EPN1, NOP14-AS1, CYB5B, P2RX5, NR2E1, SPN, ADCYAP1R1, SIGMAR1, OAS3, GIPC1, MKNK2, SPDEF, IQSEC3, MEG3, CAMK1D, THTPA, ARL4D, TBX4, HOXD1, IL20RA, BLMH, NOD2, PRKCD, KLK6, ERN2,
CYP17A1, PMAIP1, POLH, PPARD, UEVLD, SAMD14, FCRL2, ABCF2, OR10H1, SLC6A4, C21orf91, CAPN5, ZNF629, OSBPL3, ZNF665, PTGS1, ADAM19, GP1BB, MFAP5, CD47, RAB14, UBE2H, MGAT3, BNC2, MPZL1,
ZNF286A, SOX17, INHBC, CRYBB2P1, SLC35F6, UNC93B1, ZBED2, ITGB8, APOBEC3F, RARRES2, IFT57, KCNJ5, MPI, KCNK15, PKD1L1-AS1, CTSH, CDHR5, HMOX2, TAOK3, AP1G2, KRT83, KCNIP2, SGCE, PLAT, CCNJL,
TSHZ2, PWWP3A, TSHB, CCZ1B, CASP2, SLC16A3, SEMA3B, DCTPP1, BIRC7, HOXC4, SCN3B, TRIM66, ADGRG1, HOXC6, MAPK13, FDXR, ZNF706, KIFC3, TMSB4Y, PDZD2, MPST, BAD, FAM182A, SEMA3C, PGF,
SLITRK2, HEY1, CRYGD, BDH1, FRMD4B, RCBTB1, CACNB3, BICD1, SMARCD2, THEM6, KCNK10, FOXJ1, POMT2, CYP2W1, CDK5R2, SLC67A1, RPL38, ZNF721, CSK, CLPP, MOCS1, FADS3, ARFIP2, RPL36, ATP10A,
ADRA2C, FBXW4P1, HAUS2, CYP46A1, WDR91, ZNF160, SH3PXD2A, NT5C, FBXO2, FRY, PLCH2, B3GNT3

Set: BRD-K36778976
